# Azathioprine-160 mg/kg in Corn Oil-Rat-Liver-0.25d

Organism: Rattus norvegicus
Source: Enrichr library DrugMatrix
Set type: genes differentially expressed in rat or human cells and tissues after a compound
Resource: https://ntp.niehs.nih.gov/drugmatrix/

Up-regulated or higher (293):
Phb2 Psme4 Vdac2 Ptgr1 Dnajc12 Manf Tat Atp5mc1 Ube2b Smad5 Sars1 Abcf2 Rai14 Sgta Yars1 Cisd1 Psmd4 Glod5 Pcp4l1 Fam98a Shmt2 Tubb4b Rps17 Mrps16 Tnfrsf12a
Ywhag Rbm8a Hspa8 Gars1 Psmd2 Etf1 Cavin3 Txn1 Atp6v1c2 Atp5mc2 Ddx24 Nit1 Nr0b2 Psma5 ARD1 Btf3 Itpa Atad3a Nop58 Trnt1 Rps6 Kti12 CES5 Tbce Gch1
Hspe1 Apoe Ccng1 Kcna2 Use1 Rraga Timm10 Gstt3 Vps51 Tcp1 Me1 Abcc2 P4hb Hspb8 Dnajc3 Myd88 Ephx1 Psmd3 Degs1 LOC302085 Ttc1 Hprt1 Tuba1b Larp4b Rps11
Fbl Acta2 Utp3 Khk Lsr Slpi LOC100912041 Ces1c Cxcl1 Dhrs1 Imp3 Gsta2 Uox Osbpl9 Psmd5 Rbm10 Plrg1 Txnrd1 Psmc4 Fgb Rps15 Rps19 Ddit4l Nedd4 Lars1
Ldha Tnfsf12 Tst Hspb3 Slc25a3 Usp3 Rps3a Gstp1 Hmox1 Fkbp11 Cycs Mif C18h18orf32 RGD1564906 Orm1 Odc1 Rpl10a Gdf15 Sf3b2 Cldn3 Srsf5 Pkp2 Tsku Mgst1 Cxcl10
Tmem126a Timcc Cdv3l1 Pgam1 Minpp1 Eef1b2 Comt Rheb Vps29 Tmem97 Polr2i Ppp1cc Srsf11 Ppp2ca Gclm Rbm25l1 Eif2s2 Ppif Btg2 Insig2 Hmgcr Eif4ebp1 Hnrnpf Psph Gclc
Dynll1 Ppan Pabir1 Psmc1 Psme1 Rnf139 Psmc2 Nqo1 Lurap1l Psmd6 Tmem147 Stbd1 Slc7a9 RGD1561181 Nedd8 Rpsa Ccdc86 Pon1 Selenbp1 Sult1e1 Ap2m1 Pklr Rpl10 C1h11orf58 Phlda3
Wdr12 Timm17a Serpina3n Rpl32 Nptxr Dohh Usp5 Eif3g Rps10 Ppp2r1b Ipo4 Lgals8 Nsa2 Prdx1 Kansl2 Rpl6 Gda Gpat4 Ddx1 Hmga2 Ugt2b15 Fth1 Exosc4 Gemin6 Dnttip2
Ube2v2 Ugdh Copb2 RGD1565157 Srm Tnf Klf6 Psmb3 Sumo3 Rab11a Atp5pb Trir Fkbp1a Lamtor1 Mogs Kmt2b Slc3a2 Ghdc Ace Scarb1 Psmd13 Osgin1 Gar1 Sptbn2 Pecr
Ctsl Rsl1d1 Akr1a1 Rpl29 Mrpl15 Psma6 Pum3 Rpl39 Naxe Npm1 Rack1 Cox7b RGD1563521 Creg1 Psma4 Nsun2 Trim28 Acy1 C1qbp Psmd12 Ube2f Pdlim1 Eif4e2 Cox5a Gstm1
Ppa1 Tmem41a Clpp Uso1 Ubl4a Mrps5 Srxn1 Alad Abcc4 Akr7a3 Jagn1 Atp5po Pcna Bzw1 Psma1 Ran Rpl23 Cyp2c22 Eif2s1 Rrp7a Ubqln4 Nifk Baat Ubqln1 Katnbl1
Ube2z Apoa1 Slc25a33 Gnpnat1 P2rx2 Urah Mrpl17 Gspt1 Csad Psmd11 Nek6 Exosc7 Nob1 Pgrmc1 Eif4a1 Arf5 Sec22b Psmb7

Down-regulated or lower (307):
Aadac, Aadat, Abat, Abcb11, Abhd14b, Acaa2, Acad8, Acadm, Acads, Acadvl, Acat1, Acox2, Acsl1, Acss2, Adhfe1, Adi1, Adtrp, Auh, Agt, Agxt2, Ahcy, Aifm1, Akr1c14, Aldh3a2, Aldh6a1,
Amacr, Amfr, Ang, Ankrd13c, Ankrd46, Apcs, Apoa2, Apoa5, Apoc1, Arhgef19, As3mt, Asgr1, Asic3, Atp13a1, Atp5f1a, Atp5f1c, Atp5mc3, Atp6ap2, Avpr1a, Azgp1, Bcap31, Bckdhb, Bkgd, Bri3, C13h1orf115,
C17h6orf62-ps1, C1s, C2, C3, C4bpa, C4bpb, C9, Ca3, Ca5a, Carhsp1, Ccl6, Cd302, Cdc50a, Cdo1, Cept1, Ces1e, Cfi, Chmp5, Chpt1, Churc1, Cideb, Clu, Cmbl, Cmpk1, Cops9,
Cp, Cpb2, Cpeb4, Cpq, Cpt1a, Crot, Ctsf, Cxcl12, Cxxc5, Cyp1a2, Cyp2a2, Cyp2c11, Cyp2c6, Cyp3a18, Cyp3a23-3a1, Cyp51, Cyp7a1, Cyp8b1, Ddc, Decr1, Depp1, Dgat2, Dhtkd1, Dio1, Dlc1,
Dmgdh, Dpyd, Dpys, Dstn, Echdc2, Echs1, Eci3, Ehhadh, Ei24, Enpp3, Ephx2, Etfb, Ethe1, F10, Fabp1, Fabp7, Fads1, Fahd2a, Fasn, Fbp1, Fcgrt, Fetub, Fmo1, Fmo3, Ftcd,
G0s2, G6pc1, Gamt, Gbe1, Gc, Gchfr, Gckr, Glul, Gne, Gnmt, Grhpr, Gsta3, Gys2, Hacl1, Hadh, Hadhb, Hao2, Hibadh, Hmgcs1, Hnrnpk, Hnrnpm, Hp, Hrg, Hsbp1, Hsd17b10,
Hsd17b2, HSD3B, Icam1, Inhbe, Isca2, Itih3, Itih4, Ivd, Kat2b, Pnp, Kynu, Lamp1, Lamp2, Lamtor2, Laptm4b, Lcat, Ldhal1, Lhfpl3, Lhpp, Lias, Lipc, LOC120102456, LOC679725, LOC685548, Lrp1,
Maob, Map2k5, Masp2, Mat1a, Mbl1, Mcee, Mgat4b, Micos10, Mpc1, Mrps23, Mrps33, Mtarc1, Mtarc2, Mtch2, Mxd4, Naxd, Ndfip1, Ndufa3, Ndufs2, Ndufv2, Nipsnap3a, Nlrp6, Nme3, Nnt, Nr1h4,
Nrep, Oaf, Optn, Os9, Otc, Pacc1, Pah, Park7, Pccb, Pck1, Pdia3, Pemt, Pgrmc2, Pigr, Pkig, Plbd2, Plg, Plpp3, Pmpca, Pnrc1, Pon2, Ppdpf, Ppp1r3c, Prdx4, Prodh2,
Prph, Pxmp2, Pyroxd2, Rarres2, Rbp1, Rcbtb2, Rcl1, Rdh10, Reln, Retsat, Rida, Rmnd5a, Rnase4, Rnf128, Rnf130, Rnls, Rpl12, Rps20, Sar1b, Sc5d, Scp2, Sdc2, Sdf4, Sdhb, Sdhd,
Selenof, Selenop, Serpina10, Serpina3c, Serpind1, Serping1, Slc10a1, Slc22a18, Slc22a7, Slc25a25, Slc25a30, Slc37a4, Slc6a13, Slco2b1, Smim14, Smpd1, Snx3, Sod2, Spp2, Srd5a1, Stac3, Stat2, Stmp1, Stt3b, Sult1a1,
SULT1C1, Sult2a1, Swi5, Sypl1, Tacr1, Tbca, Tgm2, Tgoln2, Tm9sf2, Tmbim6, Tmed7, Tmem176a, Tmem256, Tpt1, Tram1, Trappc6a, Tsc22d1, Tspan12, Tspan31, Txnip, Upb1, Uqcrc2, Uqcrh, Vegfa, Vkorc1,
Vtn, Wbp1l, Wfdc2, Xylb, Yipf1, Zfand6, Zfp36l1
